Organism: Homo sapiens
Source: Enrichr library Old CMAP
Set type: genes differentially expressed after treatment with a drug or compound
Resource: http://www.broadinstitute.org/cmap/

Up-regulated or higher (100):
- ADAM30 (ADAM metallopeptidase domain 30)
- AKR1C1 (aldo-keto reductase family 1 member C1)
- ALS2CL (ALS2 C-terminal like)
- APOE (apolipoprotein E)
- ATP10B (ATPase phospholipid transporting 10B (putative))
- BAIAP3 (BAI1 associated protein 3)
- BCO1 (beta-carotene oxygenase 1)
- BDKRB2 (bradykinin receptor B2)
- BMP8A (bone morphogenetic protein 8a)
- BUB1 (BUB1 mitotic checkpoint serine/threonine kinase)
- CADM3 (cell adhesion molecule 3)
- CAMK1 (calcium/calmodulin dependent protein kinase I)
- CAMK4 (calcium/calmodulin dependent protein kinase IV)
- CAV2 (caveolin 2)
- CBLN1 (cerebellin 1 precursor)
- CCL7 (C-C motif chemokine ligand 7)
- CDC14A (cell division cycle 14A)
- CFAP410 (cilia and flagella associated protein 410)
- CLEC2B (C-type lectin domain family 2 member B)
- CPVL (carboxypeptidase vitellogenic like)
- CTSS (cathepsin S)
- CYP4F12 (cytochrome P450 family 4 subfamily F member 12)
- DYNC1LI2 (dynein cytoplasmic 1 light intermediate chain 2)
- EDNRB (endothelin receptor type B)
- EGFR (epidermal growth factor receptor)
- ELAC2 (elaC ribonuclease Z 2)
- ELF5 (E74 like ETS transcription factor 5)
- EPHB1 (EPH receptor B1)
- EPHB2 (EPH receptor B2)
- ERP44 (endoplasmic reticulum protein 44)
- FCGR3B (Fc gamma receptor IIIb)
- FGF18 (fibroblast growth factor 18)
- FLI1 (Fli-1 proto-oncogene, ETS transcription factor)
- FMO5 (flavin containing dimethylaniline monoxygenase 5)
- GAB1 (GRB2 associated binding protein 1)
- GK3 (glycerol kinase 3)
- GLIPR1 (GLI pathogenesis related 1)
- GPR143 (G protein-coupled receptor 143)
- GSPT1 (G1 to S phase transition 1)
- GSTA1 (glutathione S-transferase alpha 1)
- GYG2 (glycogenin 2)
- H2AP (H2A.P histone)
- HDAC7 (histone deacetylase 7)
- ID4 (inhibitor of DNA binding 4)
- IGFBP5 (insulin like growth factor binding protein 5)
- IRS4 (insulin receptor substrate 4)
- KCNAB2 (potassium voltage-gated channel subfamily A regulatory beta subunit 2)
- LAMB4 (laminin subunit beta 4)
- LIG3 (DNA ligase 3)
- LRCH4 (leucine rich repeats and calponin homology domain containing 4)
- MAGEA12 (MAGE family member A12)
- MAOB (monoamine oxidase B)
- MASP2 (MBL associated serine protease 2)
- MMP19 (matrix metallopeptidase 19)
- MMP24 (matrix metallopeptidase 24)
- NECTIN1 (nectin cell adhesion molecule 1)
- NEFL (neurofilament light chain)
- NHERF2 (NHERF family PDZ scaffold protein 2)
- NMT1 (N-myristoyltransferase 1)
- NOD1 (nucleotide binding oligomerization domain containing 1)
- PARP3 (poly(ADP-ribose) polymerase family member 3)
- PDE4C (phosphodiesterase 4C)
- PIK3IP1 (phosphoinositide-3-kinase interacting protein 1)
- PODXL2 (podocalyxin like 2)
- PPFIBP2 (PPFIB scaffold protein 2)
- PSCA (prostate stem cell antigen)
- PTGDS (prostaglandin D2 synthase)
- RND1 (Rho family GTPase 1)
- RNF6 (ring finger protein 6)
- RUBCNL (rubicon like autophagy enhancer)
- RUNX1 (RUNX family transcription factor 1)
- SAG (S-antigen visual arrestin)
- SCAND2P (SCAN domain containing 2 pseudogene)
- SCN10A (sodium voltage-gated channel alpha subunit 10)
- SEMA4G (semaphorin 4G)
- SERPINF1 (serpin family F member 1)
- SLC22A6 (solute carrier family 22 member 6)
- SLC35E2A (solute carrier family 35 member E2A (pseudogene))
- SLC48A1 (solute carrier family 48 member 1)
- SLCO1A2 (solute carrier organic anion transporter family member 1A2)
- SNAPC2 (small nuclear RNA activating complex polypeptide 2)
- SOX2 (SRY-box transcription factor 2)
- SSX1 (SSX family member 1)
- SYN3 (synapsin III)
- SYNJ2 (synaptojanin 2)
- TBC1D17 (TBC1 domain family member 17)
- TGFB2 (transforming growth factor beta 2)
- TMEM140 (transmembrane protein 140)
- TNFRSF13B (TNF receptor superfamily member 13B)
- TNFSF4 (TNF superfamily member 4)
- TRIB2 (tribbles pseudokinase 2)
- UCP1 (uncoupling protein 1)
- UTS2 (urotensin 2)
- VCAN (versican)
- WNT6 (Wnt family member 6)
- XRCC6 (X-ray repair cross complementing 6)
- ZNF224 (zinc finger protein 224)
- ZNF609 (zinc finger protein 609)
- ZNF639 (zinc finger protein 639)
- ZSWIM1 (zinc finger SWIM-type containing 1)

Down-regulated or lower (100):
ADRA2C, ANKZF1, ANXA2P3, AP1G2, ARMC6, BFSP1, C1orf105, CDK20, CDK3, CDKL3, CEMIP, CENPQ, CFAP45, CLCN5, DDX54, DSN1, EPHA4, ERMAP, ERN2, ETAA1, F2R, FBXL7, FLJ11710, GCNT1, GEMIN8,
GINS4, GUSBP3, H2AC18, HDAC4, HIRA, HYAL2, IFT70A, IL4R, INCENP, JMJD4, KIF20B, KLHL25, LAMB3, LINC00339, LINC00597, LOC285830, LOC729991, LRP2, LZTR1, MAN2C1, MATCAP2, MBTD1, MRM1, MSL2, NDUFAF7,
NIPAL2, NMU, NPFFR1, OPA3, PLA2G10, PLD3, POM121, PRRG4, PTDSS2, PTPRE, PTPRU, RHBDF2, RLN1, RNPEPL1, RPAP1, RPGRIP1L, RPS6KA4, SCAI, SCPEP1, SGTA, SH2B3, SLC3A1, SLC47A1, SLC9A8, SOAT1,
SOX12, SP1, STAG3L4, STARD5, SULT4A1, SUZ12P1, SYCP2, TBC1D19, TIMM50, TMEM115, TMEM120B, TMEM254, TNFRSF11A, TNFSF9, TOM1, TUBA3C, USP8, ZNF211, ZNF324, ZNF611, ZNF623, ZNF652, ZNF768, ZNF862, ZSCAN31

Set: dorzolamide-3565
